Organism: Homo sapiens
Source: Enrichr library L1000 Kinase and GPCR Perturbations
Set type: genes differentially expressed after knockdown, knockout, mutation or overexpression of the named gene
Resource: https://clue.io/

Up-regulated or higher (300):
NCK2, ZCCHC4, OAZ1, NF1, ZNF493, PLCL1, RNF126P1, AIRIM, PTPRB, PCDHGA8, MSH3, FGF7, OR2S2, ARFGAP1, GRIA1, BET1L, ACSM1, FUBP1, KCNIP1, MBTPS2, COMP, CAVIN2, SARDH, LRAT, CEP63,
NDUFV2, MAFK, CDH4, IFI44L, PYCR1, DLC1, PDCD6IP, MICALL2, CCDC170, CDK17, SYNE2, IKBKB, FPGS, S1PR1, CCDC85B, GRIN2D, YIF1A, KAT6B, AZGP1P1, GADD45GIP1, NLE1, TRIM33, ROS1, NSG2, PLXNB3,
NPDC1, ICAM4, ACTB, CBLIF, ANGPT4, HCG4, PYGO1, DUSP13B, PLA2G10, PPP1R2C, RAMP3, TCAF1, KCNJ14, BRAF, CATSPERB, LIG3, DPYSL4, MMRN2, JPH2, DLST, IFNA21, KCNAB1, PLEKHA6, TMA16, DRD2,
BZW1, VIPR2, ARFGAP2, SLITRK3, AICDA, SLC29A2, CHKA, MAGEB1, MAN1B1, ODR4, OR3A1, IQCK, AP1G1, CDC6, SLC27A3, SCN8A, LSM7, FGD6, GAST, SRM, TF, CD93, LDB3, NUCLEOLIN, CORO7,
ST3GAL2, ZNF442, ABL2, PTCD3, CUX1, NCR3, SCRG1, IGHV5-78, IL12RB1, DET1, TNNT2, MAGEB3, TCIRG1, SMIM2, DNAI7, ZNF268, VAX2, SUZ12P1, CHMP2B, RAPSN, RNF2, AKT3, CCNF, TRAPPC2L, JAK3,
EIF4A1, COL14A1, IL17A, ZCWPW1, RBMS3, PSCA, RAPGEF3, FCGR1A, GPR85, FAM120C, NLGN1, SORBS2, MCM3AP-AS1, RPS6KA6, OR52A1, SPAG11A, PCDHB1, G3BP1, EPAS1, RORB, YWHAH-AS1, PPP3CB, DRC3, MYOM1, LOC100128640,
FAM107A, SIGLEC7, RERGL, ZNF480, ACTA2, SH3GLB2, ARSL, EDC4, GABRA1, ANKLE2, SMARCA1, MAPK4, PSG7, TTTY15, OR2J2, SLC8B1, TRIM48, ABCE1, INSIG1, SLITRK2, SRPX2, TXNRD3, RHOC, PTGDR, UNC119B,
PLA2G5, NCF4, ERAP1, PAXBP1, STN1, NPY6RP, TOX4, HOXA2, B4GALT6, LAMA5, SPTAN1, TSR1, VGLL3, LOC92249, RASSF8, CFAP74, TUB, TNFRSF4, NEUROD2, IL5RA, C22orf31, ZNF234, HMCES, KCNJ13, MRPS18C,
CD151, DLGAP5, SLC12A4, AOC4P, PRKCH, SETDB1, KIF25, MYH9, DOCK5, SSTR5, LOC400084, CBLN1, XPC, CNR1, KLF3, KANK3, MPRIP, ARPC5L, TSPAN4, TRANK1, NEUROD6, OTOF, MYRF, BARX2, EFHC2,
FAM86C1P, FGR, PCDHGA3, LOC284244, DPM2, GRM8, CHM, GABRA4, SEC14L3, PTBP1, CMA1, AEN, HYAL4, DMD, NRP1, SLC7A4, MINDY2, GRM3, CDH5, ZNF277, YWHAB, FAM131A, ICAM3, RAD51D, CAV3,
FRMD4B, CRYGA, OR7A17, NUP153, HP1BP3, PQBP1, ZNF665, CHRNB3, SRP72, ZNF280D, SSX5, BBOF1, DONSON, HTR1A, SCN2B, KLF8, PER2, HTR7, MAML3, GPR50, ALPL, HMOX2, CAP2, USP7, DCUN1D4,
SSX7, UGGT2, PHLDA1, GGNBP2, HRC, ARHGEF6, PCDHA2, RAB11FIP2, ATP1A3, MCHR1, DUSP7, CCDC92, PDGFB, OR12D2, ZNF154, NME5, EHMT1, KANSL3, CHORDC1, PDC, SH2B2, AKAP5, CACNA2D1, IFIT1, HNF1A

Down-regulated or lower (300):
THRA, FOXD1, CPLX2, TRPV5, KYAT1, GRIK4, MOS, FASLG, IGHA1, TOP3A, P2RX6, ZNF286A, JOSD1, LARP1, RPL13A, CYTH3, AIPL1, OGFOD2, ABCG4, LOC440792, KCNA2, AMIGO2, PRRG4, NENF, CLBA1,
ADRB2, RANBP2, FEM1C, UCN, KCNQ4, MYOD1, ZNF335, CORO2A, ACOT7, SENP5, FGF16, PPIL6, SCN10A, INPP5B, TERT, ASIC4, ARFRP1, GOLGA8G, H1-3, TES, PLPPR2, SPTLC2, C3orf52, HYAL3, FGF23,
IRF2BP1, SLC1A6, ICMT, CEMP1, LIM2, GJA8, PYY, H2BC3, ZBTB7B, SPP1, LMO1, TNFRSF21, PAX8, TEC, RAD17, LTA, LONRF3, PSMD2, VDR, BAZ1A, ATAT1, DOHH, YBX2, CACNA1I, SLC66A1,
ALK, SLC18A3, BNC2, EDN2, NAT2, MOCS1, DFFB, APOL5, NCBP3, PGPEP1, SLC7A5, SMIM8, SFRP5, POU6F1, ZMYM3, ZNF223, MSC, DHRS3, MOXD1, PDIA2, PLEKHS1, DAB1, ZBTB22, TAS2R4, SLC9A3,
SNRNP35, LOC254896, ABO, SDC1, SLC19A4P, NDUFA13, DEPTOR, ADGRD2, LHX3, MLN, ETV6, DND1, NYX, PLEKHM2, SRD5A1, ARPIN, UBXN1, PPIA, ST3GAL1, DCAF17, WDR55, ZNF574, CCDC28B, WDR26, DNAI4,
CIRSR, KCNQ1DN, DNASE1L2, ROBO4, DENND1B, ALOXE3, CDC42EP4, PPARD, CENPM, UMOD, MPC2, VIM, TSNAXIP1, KRT38, MAPKBP1, ALLC, TAF4, AVP, MS4A1, NTNG1, PALB2, JPH3, HIF1A, CELA2A, HMHB1,
MEF2D, FUT5, FBXO28, CCS, HAND2, EDA, FUT7, EPHB6, TPPP3, CAAP1, PLA2G3, SZT2, ST14, FARSA, MARK4, OPRL1, TBKBP1, ANAPC13, WNT6, DNAJC22, CDK5, ABHD10, ZBTB32, CYP7B1, SAA3P,
PRDM10, ADM, KCNJ1, BAAT, WDR41, CALR, PML, RGR, LFNG, BMP15, TMPRSS4, SOX2, NDUFA9, ZNF787, ZFHX2, TTPA, COX6A1, SNX19, CEBPB, MAP4K2, RND3, SRRM2, MXI1, SLC22A6, PTPRS,
TMEM160, XRCC1, DDX47, TIMELESS, TRIM15, PPP2R5D, SERGEF, HCFC1R1, RMND5A, ORC4, HTR2C, N4BP3, RNF25, CAMKV, EMX1, SCRN3, VPS53, HAL, CDK13, KCNK10, ARL5A, SLC19A1, VSIG10, DSCAM, PRORP,
FOXRED2, SIRT2, HSPB6, PGM1, ESS2, GATB, HELLS, SCAND2P, SEMA6B, TCF3, UBE2M, DZANK1, CNOT6, CNTRL, SLC38A12, FBXO46, SARS1, KCNS1, PRRG3, GP1BB, OR11A1, CPA1, SPTLC1, PRX, CD63,
PHF11, KCNC2, LZTR1, TIMP1, OAZ3, TPSD1, CDS2, MED12, PLEKHA5, RABAC1, CDC37L1, CRABP1, TWF1, RPAIN, TUSC2, PIK3R2, RPAP1, CALB1, WDR25, LGALS13, MAPK8, DUS1L, PFDN6, MYCNOS, PLIN2,
SNPH, CHRNE, KIR2DS2, ATP6V0C, DCTN2, YIPF6, CELA3B, MIER2, NECTIN1, DOK2, NPTX2, TBX4, HCRTR2, MLYCD, RPS3, TBC1D19, EXOC7, KBTBD11, EFR3A, SLC38A1, ABHD8, NPHP4, TP53TG5, DOK3, LINC03124

Set: PLK4 knockdown 96h HCC515
